Organism: Homo sapiens
Source: Enrichr library LINCS L1000 Chem Pert Consensus Sigs
Set type: genes differentially expressed after treatment with a drug or compound
Resource: https://maayanlab.cloud/sigcom-lincs/#/Download

Up-regulated or higher (246):
KLRF1, JCHAIN, RELN, SFI1, UAP1, ACAT2, NUP93, POSTN, SRSF7, GPC3, COL9A3, CES1, PGAP3, CSE1L, SAP30, FHL1, GPM6A, KRT18, STEAP1, CXCL8, KPNA2, NR2F6, FN1, ANXA4, TPBG,
ADGRE5, MX2, REL, ORC6, SLC26A3, FANCI, SP3, CITED1, PODXL, KRT19, FRZB, BEX1, DMD, FABP4, UCK2, HNRNPL, TOMM20, CLEC3B, DDX10, ARL4A, TCFL5, PAK1, MAGEA6, SUV39H1, CD36,
PON2, UTP14A, ITGB7, CIAPIN1, TUBB2A, TUBB, COL1A2, TENT5A, MYH11, PUDP, ZNF93, ELOVL2, TSEN2, SEMA6A, CELF1, IFI6, FAR2, CDK1, CALHM2, ZNF589, KLHL21, CDC42SE1, NPTX1, NCALD, GPX7,
SLC27A3, CCNB1, MRPS2, MID1, DCLK1, ENPP1, BID, XPNPEP1, EMP2, CLNS1A, IFI44, CRK, DIAPH2, TRIM14, ITGA7, ARHGAP32, CNN1, CRIP1, TMEM177, GINS1, FKBP5, PROM1, DSG2, MTCL2, SLC20A1,
SLC26A2, CCNF, DNAJA3, RFX5, PHLDA1, LAMP5, PHACTR1, SCGB2A2, NELL2, MTA1, AP1S2, NFIB, CP, MTERF3, SYT1, ACD, FCGBP, MAGEA3, NR2C1, PARP2, ACTA2, PRC1, LGALS3, HSD17B2, EIF5,
PSMA6, PPP1R1A, FEZ1, CA4, KRT8, PWP1, DSTN, ZNF329, HOMER1, NPRL2, ITM2A, EAPP, LBP, CAST, FBXO5, LY6E, STUB1, AHNAK, NTRK2, RNH1, ZNF652, TYRP1, ZBTB16, TBC1D9B, THBS2,
SHC1, NOTCH2NLA, FNBP1, PCOLCE2, ADD3, ACAT1, DNPEP, CYP4B1, HIRA, PIP, EMP3, FBXL12, OAS3, ACTG2, ADGRG2, NID1, CNMD, GPM6B, ADH1B, PLPP1, BMPR1A, APOC3, SLC43A3, ITGA4, SMC1A,
LRP4, NUDT11, EPS8, TF, NTS, ZNF85, SIDT2, MCUR1, RUNX3, CCND1, COL14A1, CD99, UQCRC2, NPY1R, PHIP, PRKCB, CDC45, APOA1, PTN, TRIM32, FBL, SLC25A5, CRIP2, SPC25, PTGS2,
NME4, MXRA7, SAMHD1, NRN1, G0S2, ZNF91, MX1, SUPV3L1, POLG2, RAB11FIP1, ZNF586, BARD1, CHRDL1, IFI44L, RNF34, MGP, NGRN, ZIC1, NUP85, PDIA5, LMNA, PI4KA, FABP1, ASS1, UBE2S,
AKR1C3, ARHGEF40, PCNA, AIFM1, RFC5, TRIM44, CD300A, RBM34, MICAL2, NUCLEOLIN, HMGN3, NARS2, CBR3, SLC12A2, PNMA8A, ZW10, TOMM34, KDM6A, ABHD17A, LMO3, TBC1D31

Down-regulated or lower (247):
ABCC3, ABLIM1, ADGRG6, AK1, AKR1B1, ALDH1A1, ALDH1A3, ALDH2, AMACR, AMOTL2, ANKRD10, ANXA3, AP1M2, APOL1, AQP1, AQP3, ARG2, ARHGEF28, ARL8B, ATF3, ATP5MF, ATP6V0E1, ATP6V0E2, ATP6V1A, BAD,
BANF1, BANK1, BASP1, BEX4, BMP4, BMX, BST2, C1QA, C1RL, C1S, C3, C7, CA2, CCL19, CCN1, CD40, CD55, CD74, CEMIP, CFI, CGA, CHGB, CHIC2, CHST15, CKM,
CLCN3, CLIP2, CLTB, CLU, COA3, COL11A1, COL4A5, COL5A1, COX16, COX17, CPM, CPS1, CRYL1, CSF2RA, CSF2RB, CSGALNACT1, CTSB, CTSH, CXCL14, CXCL9, CYP11A1, DAB2, DCXR, DESI1, DHRS3,
DNAJB9, DRAM1, ECM1, EDEM1, EFEMP1, ELOVL5, ENPP2, ERG, F3, FBN2, FGFBP1, FHOD3, FILIP1L, FOXF1, FRMD4B, FTL, FXYD2, GADD45B, GATA3, GCA, GCH1, GDF15, GPATCH8, GPR37, GPRC5A,
GZMK, HBEGF, HERPUD1, HLA-DQA1, HMOX1, HNMT, HSD11B1, HSPA2, ID3, IFRD1, IFRD2, IL18, IL1R1, IL32, ISL1, JUNB, KCNJ2, KCNK3, KCNN4, KDM5D, KLK10, KLK11, KLK13, KLK8, KRT10,
KRT23, KRT6A, LCK, LCN2, LIMK2, LRBA, LTB, MBOAT2, MFAP2, MICU2, MMP1, MMP9, MT1M, MYBPC2, MYL1, NBL1, NDUFA3, NPC2, NR4A1, NRP1, NT5E, OLFM4, OLR1, OSBPL10, P2RY13,
P4HB, P4HTM, PAGE4, PAM, PBXIP1, PCSK1, PCSK1N, PDZK1IP1, PFKM, PIGB, PITX1, PLAU, PLOD2, PLTP, PMM1, PNMA2, POLR2J, PPP2R3A, PRDX1, PRKAB1, PRKCI, PRKCQ, PSTPIP2, PTP4A1, PXDN,
RAB7A, RASGRP1, RBPMS, RDH11, REG3A, RFK, RFNG, RGCC, RGS2, RHCG, RIMBP2, RNASE1, RNF167, RPL36, S100A12, S100A6, S100A7, S100A9, S100P, SAT1, SCEL, SCG5, SEC62, SERPINB2, SERPINB3,
SERPINB7, SGPP1, SIK1, SIRT3, SLC16A1, SLC1A3, SLC47A1, SLC4A4, SLC7A1, SLC7A11, SLCO4A1, SLN, SMPDL3A, SOD2, SPRR1B, SRC, ST6GALNAC2, STAP1, STX1A, SULT1C2, TACSTD2, TCF12, TCIM, TCL1A, TCN1,
TGM2, TIMM9, TMEM14B, TMEM165, TMEM176A, TMEM176B, TMEM45A, TMPRSS11D, TNFAIP8, TNFSF10, TNNC1, TNNT1, TXNRD1, UFM1, VAMP8, VCAM1, WASHC4, WDFY3, WDR7, WIPF1, WWTR1, ZFP36

Set: Ephedrine
